Organism: Homo sapiens
Source: Enrichr library RNAseq Automatic GEO Signatures Human
Set type: genes differentially expressed between conditions of a GEO RNA-seq study

Up-regulated or higher (250):
ZNF404, KAT8, MR1, SNUPN, TEX15, PEX12, GPR160, IQCB1, ADHFE1, NBPF10, AGAP4, SDHAF4, NTAQ1, FIGNL1, RBM20, FBXL8, EIF3EP1, ATPSCKMT, EEF1A1P5, MMP24OS, ASB12, LAMB2, KDM4C, TRIAP1, MICA,
ROR1, ZFYVE21, CCDC144NL, TMEM62, TECRP1, PNPLA1, B3GLCT, GLUD1P2, SDR39U1, MRPS17, VSIG10L, ZNF256, NUP54, HMGCL, NOXO1, AC145212.1, TAMALIN, TMEM91, RP11-330H6.5, RASA4CP, PDE8A, PIGR, ACKR2, RP13-104F24.3, STAP2,
TBX10, TFB2M, APOA1, ALMS1P1, AC004754.3, DUSP28, EEF1A1P13, ZDHHC12, PRR3, TBC1D23, RFFL, PTCH2, SPTY2D1, AMACR, FYB2, ZNF177, GLMN, NFKBIA, SMOC2, BCRP2, GUSB, AC110926.4, HRG, BUB1B, FBXO4,
GTF2B, RPP30, C4orf33, KCNJ15, IFI30, CLIC6, RP4-777O23.3, CABCOCO1, ANAPC4, TMEM161A, SPOP, FAM86FP, SDHB, C20orf96, GCKR, MIX23, SHLD2P1, AC108448.2, GTPBP2, SMYD2, CASP9, ZNF575, COX16, MAPK15, TCF19,
PRKRIP1, MREG, PLIN5, CIBAR2, PEX7, HAMP, RP11-705C15.2, PRADC1, MAP4K1, CFAP65, FAR1, PKMYT1, BOLA1, ADAM1A, CASS4, ECHDC2, MPV17L, SNX32, SNX19P3, POLE2, RNF103-CHMP3, COP1, GNA14, TESC, MRPL1,
HMGN2P46, HROB, AMIGO3, TCF7L1, DEPDC7, RP11-611O2.3, PEBP4, SLC5A1, NAALAD2, NPIPA3, DSN1, ACTC1, NKX6-2, ZNF320, CFAP61, ANKRA2, ANKRD19P, SAMM50, ANKRD36BP2, GOLGA6L4, MCTP2, GS1-259H13.13, TTC22, ADAT2, DNAAF1,
ANGPT4, MED26, ARHGAP19-SLIT1, AASS, PBX4, LRRN4, RRN3P1, ZUP1, LRRD1, NR3C2, BID, ANKRD20A7P, CTD-2124B8.2, SGK3, OXSM, ZNF442, ATXN7, RAB41, CDC26, CACNA1S, ZCCHC4, SNX7, RP4-665N4.4, CCDC157, YEATS4,
AC234582.1, CTRL, CATSPERE, VWA8, RTL9, UGT1A1, NR1H2, SAR1B, PUS7, PTGES3L, GXYLT1P3, CLEC3B, PRMT9, RAB27A, BRAFP1, NTAN1, CNEP1R1, CHRNA2, NUDCD2, CYP26B1, MPPE1, GNRH1, RBM22P2, TBC1D3L, FAM89B,
MRPL16, RCL1, DPY19L2, ATP6V0E1, NXT1, PADI2, TMEM145, NUSAP1, PEX11B, ZNF684, ZCRB1, RP11-2C24.9, UXT, ZFYVE19, LSM2, NUDT17, TMEM219, HSF2BP, RP13-582O9.6, CTD-2521M24.4, RP11-54D18.2, FAM231D, ASAP3, ADGRE5, IMMP2L,
AKAP7, EMC6, SLC6A4, AS3MT, UCP3, PRR22, FHIP1B, DHX40P1, LXN, NAXD, GTF2H3, FAM161A, INSM2, BMAL1, CYB5A, PROM2, SLC40A1, CTD-2554C21.1, RGL3, NPL, HERC3, SMG1P4, ZNF514, PIGB, METTL25

Down-regulated or lower (250):
ELP5, LSP1, DNAJC28, ZNF597, DMRTC1, AGGF1P1, ZBTB24, FAM78A, RPRML, BIVM-ERCC5, DNAAF8, IL17RB, SEC22C, SCAF4, PMS2P6, TBC1D12, MIS18BP1, HNRNPUL2-BSCL2, HARBI1, SLC2A10, NXN, DSTNP1, CREBBP, PCDHB18P, CCDC174,
RPL36A-HNRNPH2, INTS4P2, AC002310.11, RIPK2, NDUFV2P1, TMEM235, FTSJ3, HYDIN2, DEPDC4, ZNF717, PEX11A, SMCR8, NUP205, GATD3, MTCL3, AC092835.2, NBPF14, RP11-274B21.1, SYCE2, RP11-514P8.7, CLK3P2, OSTCP1, NME6, KDM1B, ZFAT,
SLC45A4, NUDT18, AC096949.1, GPR107, WDR88, RABGAP1L, TRIO, NUS1P1, CBLN3, RRP1B, SMG1P1, RIMKLA, CRNKL1, CIT, GOLGA2P10, TRPV3, GAPVD1, ARHGEF18, BICD1, EPHA2, POLR3B, TTLL5, TRIM26, FAHD2A, ANO2,
PRODH, CDC42BPA, ZNF454, HAUS8, ADPGK, UBE2F-SCLY, ZNRF3, STX17, AC003006.7, AL513412.1, NOP16, SMG6, GABRA2, FAM187A, CH17-472G23.4, PPIAP22, SIN3A, VN1R108P, LONP2, RP11-403I13.4, KRTAP5-2, COX6A1P2, MRTFA, ALG11, RAB34,
MMP2, TRPC4, ITGBL1, CFC1B, YBEY, ADGRE2, ZNF555, PCDHGA2, PCDHGA5, ADGB, CCDC171, FBXW8, IGSF9B, TMEM106A, MYO3B, DPH3, CLDND2, SERPINI2, KLHL41, HNRNPUL1, RP11-255H23.2, GDF9, DTNA, ZNF415, EREG,
ZNF318, MSH3, GNA12, NKX1-2, TAB3, ZSWIM3, GSS, THNSL1, TNFRSF6B, INSYN2B, ARMC12, USP32, PBDC1, USP45, RPSAP26, FKBPL, THOC6, H2AC19, YBX1P1, NOP14, AC141586.5, KCNB2, ZNF23, NPIPA8, RP3-461F17.3,
MUC5B, TSLIG3A, CTD-3088G3.8, ZNF343, ZNF718, COX19, SYNJ2BP-COX16, CTD-3138B18.4, FANCB, PCDHGA4, KCTD18, SART3, AMER1, ANKRD20A10P, GGCT, IL15, RP4-576H24.4, SLCO1A2, AOAH, GLI2, AC023283.1, BTBD8, TRIB1, FAM185A, RAD21L1,
PRC1, PRPS1P2, ZNF700, NUP62CL, FAM90A1, FAM131B, GPRC5B, OR7E7P, MND1, ARHGEF11, ZSCAN20, SRCAP, LRRC2, ZNF568, RRP8, ACOT12, VN1R110P, DSTYK, CDH18, MRPL36, CCDC177, TTC41P, OXSR1, SYNDIG1, SBNO1,
FOXO3B, HSPA2, GTSE1, ZNF141, SNX18P3, RP11-618P17.4, RP11-745O10.4, PSD4, PIWIL3, KIAA1191, GXYLT2, ZNRD2, GCNT1, VAC14, NBPF3, PXDNL, ZNF559-ZNF177, VTI1A, GOLIM4, BORCS8-MEF2B, KAT6A, RP11-544O24.2, ARRDC4, KMO, ABCC6,
TRAPPC10, GGA3, CLPB, FOXD4L4, AC084219.2, DHRS4, TMEM217, STK16, ZNF599, SMIM12, TRAF6, HOPX, TBC1D10A, PHF3, RP11-366M4.11, RP11-15H20.8, ZNF79, CDKN3, RHBDF2, PLAA, ABCA11P, TBC1D2B, RNF216, CTD-2331H12.8, RP11-49K24.6

Set: Longitudinal Morphological Application Progranulin GSE157573 2
Study: GSE157573
